Organism: Homo sapiens
Source: Harmonizome dataset Carcinogenome Chemical Perturbation Carcinogenicity Signatures
Set type: small molecule perturbation
Association: gene-small molecule perturbation associations by differential expression of gene following small molecule perturbation
Measurement: gene expression by L1000 assay

Increased expression (26):
INPP4B, AMDHD2, KCNK1, GPER1, LCN2, RAB11FIP1, ATP11B, CLPX, STK10, CCL2, MAP3K4, GFOD1, CYCS, BACE2, CARMIL1, RAB11FIP2, VAV3, EIF4EBP1, NFATC4, GATA2, BIRC2, NOTCH1, TRIM13, ARPC1B, H2BC12,
TXNRD1

Decreased expression (22):
NT5DC2, OXA1L, CCNB2, ZDHHC6, DNAJA3, TIMM9, ST6GALNAC2, NRIP1, IARS2, TLCD3A, CCDC86, CCNB1, FGFR4, ITGB1BP1, HMG20B, PRPF4, CHIC2, HMGCS1, ZMIZ1, VAT1, CASP7, TACO1

Set: CRCGN009_HEPG2_24H:M16
[1,1'-biphenyl]-3,3',4,4'-tetramine tetrahydrochloride 2.5 um perturbation at 24 h in HEPG2 (Carcinogenome)
